Organism: Homo sapiens
Source: Enrichr library LINCS L1000 Chem Pert
Set type: genes differentially expressed after treatment with a drug or compound
Resource: https://clue.io/

Up-regulated or higher (29):
- BRCA2 (BRCA2 DNA repair associated)
- ERBIN (erbb2 interacting protein)
- ASMT (acetylserotonin O-methyltransferase)
- SIKE1 (suppressor of IKBKE 1)
- ASGR2 (asialoglycoprotein receptor 2)
- APOC4 (apolipoprotein C4)
- RPL18 (ribosomal protein L18)
- DVL2 (dishevelled segment polarity protein 2)
- SLC22A1 (solute carrier family 22 member 1)
- CLPP (caseinolytic mitochondrial matrix peptidase proteolytic subunit)
- SOX11 (SRY-box transcription factor 11)
- MACF1 (microtubule actin crosslinking factor 1)
- APEH (acylaminoacyl-peptide hydrolase)
- RPP38 (ribonuclease P/MRP subunit p38)
- DTNB (dystrobrevin beta)
- CELF2 (CUGBP Elav-like family member 2)
- ART3 (ADP-ribosyltransferase 3 (inactive))
- MBNL1 (muscleblind like splicing regulator 1)
- NRG1 (neuregulin 1)
- KNL1 (kinetochore scaffold 1)
- DIPK2B (divergent protein kinase domain 2B)
- SLC3A2 (solute carrier family 3 member 2)
- MAU2 (MAU2 sister chromatid cohesion factor)
- DUSP10 (dual specificity phosphatase 10)
- IFNA2 (interferon alpha 2)
- OTOF (otoferlin)
- PLXNA1 (plexin A1)
- SHTN1 (shootin 1)
- DPF2 (double PHD fingers 2)

Down-regulated or lower (48):
- ACAA2 (acetyl-CoA acyltransferase 2)
- ACSBG1 (acyl-CoA synthetase bubblegum family member 1)
- ACSBG2 (acyl-CoA synthetase bubblegum family member 2)
- ADAM17 (ADAM metallopeptidase domain 17)
- ADCY9 (adenylate cyclase 9)
- ADRB2 (adrenoceptor beta 2)
- ALOX5AP (arachidonate 5-lipoxygenase activating protein)
- ARHGEF18 (Rho/Rac guanine nucleotide exchange factor 18)
- ARSD (arylsulfatase D)
- BCLAF1 (BCL2 associated transcription factor 1)
- CCHCR1 (coiled-coil alpha-helical rod protein 1)
- CDC14B (cell division cycle 14B)
- CEND1 (cell cycle exit and neuronal differentiation 1)
- CHD8 (chromodomain helicase DNA binding protein 8)
- COPS7B (COP9 signalosome subunit 7B)
- COPS8 (COP9 signalosome subunit 8)
- COPZ1 (coat protein complex I subunit zeta 1)
- CTAG2 (cancer/testis antigen 2)
- DCAF8 (DDB1 and CUL4 associated factor 8)
- DDX31 (DEAD-box helicase 31)
- DUSP3 (dual specificity phosphatase 3)
- ENPP1 (ectonucleotide pyrophosphatase/phosphodiesterase 1)
- ERO1A (endoplasmic reticulum oxidoreductase 1 alpha)
- FERMT2 (FERM domain containing kindlin 2)
- GJD2 (gap junction protein delta 2)
- H2BC8 (H2B clustered histone 8)
- HLA-DRA (major histocompatibility complex, class II, DR alpha)
- IL6ST (interleukin 6 cytokine family signal transducer)
- IQSEC3 (IQ motif and Sec7 domain ArfGEF 3)
- KBTBD2 (kelch repeat and BTB domain containing 2)
- LSR (lipolysis stimulated lipoprotein receptor)
- MAP2K2 (mitogen-activated protein kinase kinase 2)
- MAP4K5 (mitogen-activated protein kinase kinase kinase kinase 5)
- MBD3 (methyl-CpG binding domain protein 3)
- MEIS3P1 (Meis homeobox 3 pseudogene 1)
- MTMR7 (myotubularin related protein 7)
- NBR1 (NBR1 autophagy cargo receptor)
- NCR3 (natural cytotoxicity triggering receptor 3)
- NRSN2 (neurensin 2)
- NRTN (neurturin)
- PAK4 (p21 (RAC1) activated kinase 4)
- PCBD1 (pterin-4 alpha-carbinolamine dehydratase 1)
- PPP1R15A (protein phosphatase 1 regulatory subunit 15A)
- RBM15B (RNA binding motif protein 15B)
- SLC25A13 (solute carrier family 25 member 13)
- TEAD3 (TEA domain transcription factor 3)
- TXNRD1 (thioredoxin reductase 1)
- WASHC4 (WASH complex subunit 4)

Gene list: CPD001 MCF7 6H-ambroxol hydrochloride-10.0
